Organism: Homo sapiens
Source: Enrichr library Old CMAP
Set type: genes differentially expressed after treatment with a drug or compound
Resource: http://www.broadinstitute.org/cmap/

Up-regulated or higher (100):
OR2B6, MTA1, IRF2BP1, CACNB3, PDE12, LY6G6C, CHRNE, NOD2, TWF1, BAIAP2, ELSPBP1, RRN3P1, OVGP1, IDS, SULT1A2, CYLD, CMAHP, MAPK8IP1, CRTC1, NEB, SLC5A2, SDHB, RASSF8, KIF3A, HOXC11,
AAMDC, CDK10, ADISSP, SRPX, PLSCR3, CADM3, ATP10B, MRPL41, USP22, PLD3, SYTL2, SLC16A5, CREB3L1, RDX, CIZ1, RRBP1, PNMA3, PDLIM7, TPM1, FSD1, PRKACA, HEG1, LMF2, TUBG2, SAG,
FAM114A1, GUCY2F, SSX7, JMJD4, BAHD1, IL1R2, DLGAP4, CLTA, PART1, CRK, UPF3A, DOP1B, MAP3K6, PDLIM4, FAM182B, WDR33, PLD1, SGCD, L1CAM, SCGB1A1, ZC3H7B, GFOD2, TRIM29, ELN, ARID1A,
STARD13, FOXA1, TACSTD2, KLF6, SCUBE3, MCTP2, SFTPC, PCDH17, RERE, RELN, EPS8L2, ZMIZ2, ZNF518A, TLE3, PAPPA, SVIL, MC2R, VAC14, ZNF609, SMTN, MASP1, CYP2A6, LOXL3, DDX28, TRMT61A

Down-regulated or lower (100):
ACADSB ACP6 ADGRE3 AGPAT4 ART1 AXIN1 CAMK4 CCDC85C CFP CIAO3 CLSPN CNTLN CPTP CRELD1 CRYL1 CTAGE9 CTNNBIP1 DDN DDX6 EDAR EFNA3 EHMT1 EPHA4 ERN2 FAM184A
FBXL7 FMOD FOXC1 GALE GNG4 GNG7 GNL3LP1 H2AC13 H2AC17 HNRNPA3P1 HROB IDI2-AS1 IFI6 IFIT2 IL1RAPL2 IL4R INA INO80D KIF13B KLHL12 KLHL28 KLK5 KRT8P12 LAIR2 LOC100287025
LOC729164 LY6E MAPK3 MAPKBP1 ME3 MEFV MINDY3 NIPAL2 NME8 PCDHGA10 PDE6H PER3 PIPOX PLP1 PLPPR3 POLH POLL PRAMEF11 PTCD1 PYHIN1 RAB3IL1 RCAN3 RETN RNASE3 RNF121
RNF144A SALL2 SKIC2 SLC15A3 SLC5A5 SLC9A1 SPATA20 SPINT1 SV2A TAF15 TAS2R4 TEDC2 TLE5 TMEM134 TOM1 TRAF2 TRIM45 TSPYL2 TUBA3C VASH2 XDH ZNF225 ZNF528 ZNF76 ZSCAN5A

Gene list: chlorcyclizine-2197
